# LJP006 BT20 3H-A443654-0.12

Organism: Homo sapiens
Source: Enrichr library LINCS L1000 Chem Pert
Set type: genes differentially expressed after treatment with a drug or compound
Resource: https://clue.io/

Up-regulated or higher (56):
- DYRK3 (dual specificity tyrosine phosphorylation regulated kinase 3)
- COL1A1 (collagen type I alpha 1 chain)
- HPGD (15-hydroxyprostaglandin dehydrogenase)
- SCGB1D2 (secretoglobin family 1D member 2)
- SAT1 (spermidine/spermine N1-acetyltransferase 1)
- ENO2 (enolase 2)
- SPARCL1 (SPARC like 1)
- SCGB2A2 (secretoglobin family 2A member 2)
- IFI16 (interferon gamma inducible protein 16)
- LGALS3BP (galectin 3 binding protein)
- CDO1 (cysteine dioxygenase type 1)
- ENC1 (ectodermal-neural cortex 1)
- COL6A1 (collagen type VI alpha 1 chain)
- LAPTM5 (lysosomal protein transmembrane 5)
- TGM2 (transglutaminase 2)
- PDGFRA (platelet derived growth factor receptor alpha)
- PDE10A (phosphodiesterase 10A)
- CLEC2B (C-type lectin domain family 2 member B)
- ZEB1 (zinc finger E-box binding homeobox 1)
- IL6ST (interleukin 6 cytokine family signal transducer)
- IL13RA2 (interleukin 13 receptor subunit alpha 2)
- TNFSF4 (TNF superfamily member 4)
- APPBP2 (amyloid beta precursor protein binding protein 2)
- EIF1AX (eukaryotic translation initiation factor 1A X-linked)
- MKNK1 (MAPK interacting serine/threonine kinase 1)
- RNMT (RNA guanine-7 methyltransferase)
- EDNRA (endothelin receptor type A)
- ANKRD10 (ankyrin repeat domain 10)
- BCL2A1 (BCL2 related protein A1)
- LGALS8 (galectin 8)
- LOX (lysyl oxidase)
- SERPINF1 (serpin family F member 1)
- CA12 (carbonic anhydrase 12)
- PLTP (phospholipid transfer protein)
- SLC1A3 (solute carrier family 1 member 3)
- LAMA4 (laminin subunit alpha 4)
- KIT (KIT proto-oncogene, receptor tyrosine kinase)
- NMT2 (N-myristoyltransferase 2)
- DCN (decorin)
- AKAP12 (A-kinase anchoring protein 12)
- IGFBP3 (insulin like growth factor binding protein 3)
- PEG10 (paternally expressed 10)
- SMYD3 (SET and MYND domain containing 3)
- FGFR4 (fibroblast growth factor receptor 4)
- CETN3 (centrin 3)
- IGFBP2 (insulin like growth factor binding protein 2)
- LPXN (leupaxin)
- ATRX (ATRX chromatin remodeler)
- ENPP2 (ectonucleotide pyrophosphatase/phosphodiesterase 2)
- GLUL (glutamate-ammonia ligase)
- FHL1 (four and a half LIM domains 1)
- MYCBP2 (MYC binding protein 2)
- CAST (calpastatin)
- PRKCA (protein kinase C alpha)
- SLC11A2 (solute carrier family 11 member 2)
- TFF3 (trefoil factor 3)

Down-regulated or lower (70):
TES, SRSF6, TPBG, PSMA7, NPY1R, SDC1, MPO, S100P, PTP4A1, BASP1, AREG, ITM2A, SFN, THBD, DNAJB1, BEX4, INHBB, ANXA3, EEF1A2, PDGFA, SYNJ2, CXCL12, CCNF, FCER1A, OLFM1,
HERPUD1, DDX3Y, PDGFC, LTF, FLRT3, TUBA4A, PRDX2, PUF60, ESRP1, AKR1B10, HMOX1, AURKA, EIF5, CADM1, ANXA1, CCND2, JUN, CHST15, SET, IGLJ3, CBR3, PIK3C2B, RPS4Y1, MAFB, TGFA,
CYP1B1, CLC, MAL, TFAP2A, GALNT3, NDN, FZD7, SPR, H2AX, NIBAN1, CPA3, CA2, PLN, TRIB2, TACSTD2, FDX1, CD24, PLK1, KCNK1, ACD
